Gene set: CPC002 PC3 24H-api-2-10.0
Species: Homo sapiens
Database: Enrichr library LINCS L1000 Chem Pert
Set type: genes differentially expressed after treatment with a drug or compound
Resource: https://clue.io/

Up-regulated or higher (156):
REEP5, GBE1, DPM2, CASQ1, DYRK3, AP1S1, CCDC68, CACNA1D, SLC27A3, IL4R, IRS4, UBE2C, COCH, PRY, NPHP4, BID, ASCL2, CD99, SNCA, CDKN2D, CEP72, AHNAK, BAP1, DICER1, TRAPPC3,
MNAT1, UGDH, COL1A1, PHGDH, RAP1GAP, APEH, STXBP2, NFATC3, CROCC, C2CD5, HIGD1B, NOSIP, SMNDC1, VAV3, CALU, CAV3, OXA1L, CDC25B, ADH5, HLF, DBH, PLK1, MAIP1, CCL25, ADCYAP1,
HNRNPH3, CDC45, PRKAG2, CEP85, ASCL3, SMC1A, GTSE1, ALDH7A1, PMM2, ATF1, GRID2, ITPR1, OR2B2, PTK2B, PCK2, MTMR7, ERLIN1, EZH1, ACSF2, DMRT1, CYP2R1, TAF6, DCAF11, HSD17B11, GRM5,
DUSP22, AKIRIN2-AS1, CD81, CFH, ACTG1, CTBP1, EP300, CYP2W1, CGREF1, HOXB8, FAM149B1, CDH3, ATP1A1, CRLF2, AMDHD2, RBM15B, INTS3, CAPN10, APOBEC3A, CAV2, AZGP1P1, CPD, CDHR1, MFNG, PKP3,
EPOR, CCND1, LOXL1, CDC14A, APOBEC3B, DCAF10, FBXO9, AKT1, BCL2L14, CBLL1, ARHGEF3, COL8A2, AKR1C2, ARHGEF6, DYNLT1, TRIM13, FCN1, JPT2, TBXA2R, CTSB, ARHGEF15, MVB12B, UNC93B1, TMEM97, NNT,
ASRGL1, GINS2, RRP8, CEP76, LINC03124, TOR4A, CD40, CST8, EBP, CLN3, ANKRD12, C11ORF48, SYNGR3, RAD51C, C10orf95, DNMT3L, ANP32A, ENTREP3, AKR1A1, GRIK1, TP53, CORO1A, DCTD, FOXRED2, ATP6V0A2,
NEU2, APOE, FCER1G, GLRA3, PCLAF, ANXA2P2

Down-regulated or lower (153):
LPCAT4, BCAR3, ADGRE3, TGFBR2, CBFA2T2, SCAMP1, INPP1, CLEC7A, ADRB2, HAUS7, PRKACA, ITGA10, MYL9, PRPF18, CYP2C9, CNOT4, CIAPIN1, GTF2H4, ADGRA2, CD84, CYP2A7, ARHGAP28, FOLH1, GIPC1, DCAKD,
ANKRD36BP2, KCND3, SACK1E, ELMO1, DEGS1, NR0B1, COX5B, GPX7, HROB, COL4A6, ACTB, FERMT2, IGFBP6, C19orf53, HPGDS, KIF14, GNB1, AMH, BAD, NR0B2, CA12, NRAS, COX6A1, LYRM1, DNAJC1,
APAF1, ALOX12B, GRN, IFNA2, PPBP, GK, TERF2IP, DSCC1, CFLAR, MBNL1, ALOX12, COL5A1, NMRK1, CDKL3, CTTN, ATP8B4, FXYD3, CASK, ASTN1, ACTR5, GABRR2, EIF5A, DBN1, ANKLE2, ANXA5,
GFI1B, FUBP1, PTPN21, CCL8, ARAP3, LSR, CCDC92, C7, HAMP, AIMP2, GABRG2, AMD1, ZSCAN2, GABBR1, ANKHD1, PPP2R5D, KNG1, CES3, MAPKAPK5, CLTC, H2AC4, ZNF862, JMJD6, ZC2HC1C, RAB31,
CHRNA4, BCL6, ARL1, FGFR2, CUL4B, CAMSAP1, CDC16, APPBP2, CRYBB1, PSME2, ATP6V0E1, CREBBP, GUCY1A2, IGFBP3, MAPK13, C5orf15, HMGCS1, ANKRD2, SHTN1, DKC1, AKAP6, H2AZ1, DAXX, APC2, DUSP3,
FBXO5, EPS8L2, PTK2, EGFL6, EED, SNED1, COL6A1, COA1, DFFB, ANXA3, DRAP1, CD24, CADM4, ALAD, CACNG1, CCNK, RALA, GMIP, CD86, C22orf31, H2AC6, BCL7A, NRCAM, STAT5B, C6orf62,
ATP6V1D, IPO9, FAM174B
